Gene set: TIMP1
Species: Homo sapiens
Database: Harmonizome dataset CM4AI KOLF21J CRISPRi Gene Perturbation Atlas
Description: TIMP metallopeptidase inhibitor 1. This gene belongs to the TIMP gene family. The proteins encoded by this gene family are natural inhibitors of the matrix metalloproteinases (MMPs), a group of peptidases involved in degradation of the extracellular matrix. In addition to its inhibitory role against most of the known MMPs, the encoded protein is able to promote cell proliferation in a wide range of cell types, and may also have an anti-apoptotic function. Transcription of this gene is highly inducible in response to many cytokines and hormones. In addition, the expression from some but not all inactive X chromosomes suggests that this gene inactivation is polymorphic in human females. This gene is located within intron 6 of the synapsin I gene and is transcribed in the opposite direction. [provided by RefSeq, Jul 2008] (NCBI Entrez Gene Database, 7076)
Set type: gene perturbation
Association: gene-gene perturbation associations by differential expression of gene A following perturbation of gene B
Measurement: gene expression by RNA-seq

Increased expression (251):
TNFRSF13B, ADAMTS15, PON1, TOMM20L, PCDHGB3, TKTL2, FOXR1, PDE7B, OLIG1, LILRB3, ASB12, NEU4, ATG9B, MGAM2, CHADL, FGF20, ARK2N, NPAP1, ZNF503, TP73, SLC26A9, PI16, CD1D, PLIN4, PRICKLE4,
TNFSF13, SUSD2, CXCL2, NMUR2, FAM81B, DHRS2, MEIG1, CHTF8, WFDC11, ZC2HC1B, R3HDML, NEFH, ZNF396, OR1G1, TPPP, FAM181B, GSG1, GUCY2F, GMFG, GLRA3, RGPD4, C16orf86, DLL4, TAS2R10, CLCN1,
SPN, MYL7, BANF2, DRC5, TMOD4, DDC, OTOA, RAG2, AVPR1B, MGAM, PROX2, TEDDM1, GPR37L1, ABO, FAM107A, CFAP119, KASH5, THSD8, LRRC8C-DT, CIBAR2, GSG1L2, CFAP299, MEIOSIN, TEX55, CHCT1,
ITPRID1, SPACDR, CCDC190, CSF1, LTB, GPR84, FOXD1, SCRG1, DDX47, LBHD1, USH1G, SLC22A16, SYCP2, P2RY8, FABP9, COL20A1, STKLD1, OASL, LGALS7B, SAA1, OVOL1, EXOC3L1, NPNT, CACNA1S, OR2AT4,
CATSPER3, MEOX1, ARHGAP9, DSG1, WNT11, PDE6C, DNAH12, ASTL, CRHR1, DSC1, RGCC, P2RX2, C8orf89, EGR2, FAM135B, FSHR, CTXN3, TCP11X2, FBP2, CAMK2A, DNAH10, CEBPE, TNN, THTPA, HHATL,
CXCR6, CTAGE9, ANKRD63, PTGIR, DGCR6, SMIM17, FCRLB, INSL3, NAT2, GPR150, RIN1, HLA-G, SERPINB4, SERPINB3, KCNA7, CASQ1, LAMB3, RGS4, CD27, SLC38A8, DMRT1, MAGED4B, B4GALNT2, VAV1, OTOP2,
TMEM31, PRTN3, OR4D1, OR5B2, AOAH, GOLGA8N, CNTF, KCNK7, APOB, TIGIT, NAT16, SLC34A2, ROM1, LRRC36, NOS3, GSDMA, PIK3C2G, VHLL, PRSS50, ITGBL1, OPN1SW, PCDHGB5, PPP1R3A, SLX1B, TTC36,
ACAN, DMBT1, CTF1, CATSPERG, INF2, ZMYND15, ACKR3, SPMIP6, FDXACB1, ELMOD1, TFF3, PTGR3, C1R, TNFRSF18, PLPPR4, MTG1, ZNF354B, MXRA7, MBD2, UCP2, RAB6B, RSRP1, TFPT, ODF2, LLGL1,
SMIM1, RTN4RL2, ATP2B1, HS3ST3B1, TMEM255A, SLC31A1, TUBD1, ZNF610, NFKBIL1, ZNF487, HS3ST5, MMAA, BCO2, MFNG, NTRK2, ZGLP1, RAMAC, NDUFV3, LSM5, GNG4, FRAT2, TFAP2C, MYLK, TP53I13, NAPG,
NT5C, EML1, KLHL2, JTB, SWI5, SGTA, PGK1, SLC25A14, C1GALT1, CRACR2B, GIN1, GCNT4, MOCS2, RASL11B, HDGF, ZNF681, NKAIN4, SETD2, PALM2AKAP2, NMRAL1, STARD4, RABGAP1, GNA13, COMMD5, NEK4,
NES

Decreased expression (118):
TMEM121B, LYNX1, ARRDC4, PARP10, OR6A2, PRDM1, CFAP53, ACRBP, NFE2, GPRASP1, ZFP36, NLRP7, TNC, PTGDS, ZNF471, ZNF365, HP1BP3, SULT1A3, MISP3, ASB6, SPATA20, MBIP, STYK1, CD44, TMEM229A,
ZNF582, PABPC1L2A, GRHL3, CTR9, FAM24B, HGF, PNMA2, DRICH1, ATP6V0A4, EPHA3, KLHL10, GET4, CISH, CTSO, FBXO47, LMX1B, CBX8, SOWAHD, BAHCC1, FAM222A, CRTAC1, ZWILCH, BORA, POM121C, HYI,
RPP25L, LRRIQ1, VWC2, NATD1, FAM50B, JAKMIP3, NCOA5, MARCKSL1, HNRNPD, VPS72, LIN37, H4C2, CNBD1, PDCD5, MIER2, CACNB2, MANSC1, PILRA, ARMC3, TSEN54, CAMKV, GOLGA1, SAFB, SIPA1L1, PATZ1,
TM4SF18, TSLIG3A, TIMP1, USP18, GTPBP4, SPPL3, RFX8, LCA5L, MSANTD3, SGMS2, TLE2, IFT70A, SLC4A10, CMYA5, RHBG, GABRB2, TSPEAR, CCDC102B, C3orf49, UBE2A, ZNF544, TBC1D30, POLR2M, SAXO1, CCDC69,
GSDME, BANF1, KLHL5, KANSL2, CLCN5, ZNF510, JPH1, CEP290, IRGQ, DAP, MAPK8IP3, PRRC1, GALNT1, RIC8A, APOBEC2, SLC66A2, SCO1, C6orf120
